Gene list: Normal Penile Squamous Carcinoma GSE130052 1
Species: Mus musculus
Database: Enrichr library RNAseq Automatic GEO Signatures Mouse
Study: GSE130052
Set type: genes differentially expressed between conditions of a GEO RNA-seq study

Up-regulated or higher (250):
Gsr Has3 Tmem151b Matn4 Greb1 Slc20a2 Sp5 Wnt5a Trbc2 Uchl1 Hs3st3b1 Ptch1 Spock2 Col9a3 Fabp4 Syk Klhl14 Sgip1 S100a8 Hgsnat Clic6 Ada Magea9 Nek6 Lrig1
Vcp-rs Aplp1 Chst2 Pik3ap1 Ptpro Abca13 Gckr Ascl5 Slit1 S1pr3 Slc4a11 Il1rl1 Defa20 Ggt1 Sox4 Nckap5l Bmp7 Tenm4 Cxcl14 Scd2 Krt42 Pglyrp1 Cdh22 Tspear Dpysl4
Entpd3 Nup210 Tph2 Hunk Aoc1 Shh Grem1 AI464131 Gli1 Scgb2b33 Krt18 Serinc2 Reg3g Col9a2 Upp1 Gm5828 Epha7 Isyna1 Thsd4 RP24-560O24.2 Btg3 Syt14 Susd4 Upk3a Smox
Degs2 Wif1 Tubb6 Slc1a7 Krt7 Grm8 Gm2735 Runx2 Vash2 Scn3b Chst11 Bmp2 Wnt16 Gpc1 Nme4 Smim3 Axin2 Ca3 Myo1b Enc1 Csgalnact1 Serpinb3c Sytl2 Rundc3a Dnah8
Scube1 Minar2 Slc7a8 Sorcs2 Gpc4 Ubxn10 Ptprt Gsdmc Defb14 Rnf43 Igfn1 Defa37 Gm3375 Rnf157 Mex3a Notum Fscn1 Hmx1 Npffr1 Phlda1 Apba2 Tchh Adamts17 Sprr2h Svopl
Armh4 Mmp10 Wipi1 Dusp4 S100a9 Plekhh2 Rxfp3 Rpl34-ps1 Dkk4 Bex1 Gstm7 Tspan12 Krt90 Inhba Zfp831 Rai14 Fgfrl1 Cxcr4 Zap70 Nav2 Cyfip2 Rdh10 Zp2 Gm7897 Ajap1
Kif12 Btnl5-ps Sh2d5 Tmem132a Thbs2 Gm4792 Tnc Abo Lrrc8d Tiam2 Aff3 Ephb2 Slc6a20a Strc Dnah17 Evl Inhbb Trib2 Gja1 Slc14a1 Snhg11 Arsi Ddx25 Gm8113 Homer3
Rpl3-ps1 Clstn3 Cdh11 Tmem108 Scarb1 Ptn Gm12191 Gm7993 Cdkn2a Mdk Nkd1 Prxl2a Prox1 Wnt10b Marcksl1 Pde1c Trpc2 Itln1 Tubb3 Spp1 Il24 Sidt1 Cdx1 Slc40a1 Ass1
Kcnk16 Gpr55 Reg3d Jakmip3 Wnt6 Dcbld1 Krt6b Tcf7 Ctnna2 Pla2g4e Abhd12b Farp1 Ifitm1 Slc16a10 Sprr2j-ps Lef1 Septin11 Gm6166 Col23a1 Cnpy1 Ncam1 Slc22a29 Parm1 Pitx1 R3hdml
Defa5 Robo1 Slc39a8 Apcdd1 Tpbg Basp1 Rab3c Fst Sprr2k Runx1 Spo11 Pycr1 Sema3a Gm6884 Gpha2 Ptch2 Scube3 Adcy7 Akp3 Mmp3 Smoc2 Etv4 Bmp4 Pla2g7 Ptpru

Down-regulated or lower (249):
Slc15a1, Pla2g3, Pcolce2, Htra1, Krtap13-23, Fgfr3, Vsig8, Serpinb7, Dlx6, Arrdc4, Ephx1, Ffar3, Prss23, Klk14, Abtb2, Ppl, AU021092, Sbsn, Krtdap, Krt15, Sgsm2, Pdlim3, Tmprss11c, Krt78, Tollip,
Irag2, Cited4, Popdc3, Cav1, Epha1, Coch, Cyp2s1, Cldn23, Cavin2, Krtap6-3, Itprid2, Col4a6, Gm94, Tuft1, Klk11, Them5, Psapl1, Slpi, Card14, Rpl30, Dhcr7, Sprr1a, Trank1, Ints6l, Paqr4,
Klk10, Cldn19, Txn1, Gfra1, Lypd5, Degs1, Paqr5, Erlin1, Hoxc13, Sort1, Ankrd35, Suox, Rpl34, Ace2, Eps8l1, Ide, Chdh, Oxct1, Anxa8, Dlx5, Klk12, Comp, Nalf1, Krt39, Myoc,
Ppfia3, Kcnk6, Tyro3, Tmem45a2, Pla2g4f, Sptssb, AA986860, Pdlim1, Scnn1a, Cryl1, Mpz, Serpinb8, Klk15, Sec14l4, Ly6g6c, Klk13, Krtap1-5, Cdca7, Krtap6-7, Anxa9, Mboat1, Kprp, Rapgefl1, Ocln, Fyb2,
Kank1, Rab3d, Krtap21-1, Krt80, Hpgd, Hr, Arhgef28, Crip2, Pcp4l1, Ly6m, Il20rb, Ap1b1, Phldb3, Pof1b, Srcin1, Clic5, Krtap6-1, Scel, Clip4, Fhdc1, Cntn1, Slc5a8, Ccdc3, Mapt, Fkbp5,
Il1rl2, Hopx, Phospho1, Ecm2, Rpl3, Ahnak2, Edn1, Plekhn1, Aif1l, Acsm3, Aqp5, Wnk4, Rps7, Dapl1, Pcsk6, Mindy3, Pex13, Ankrd29, Ang, Emp2, 2300002M23Rik, Dnajb2, Adgrg2, Mfsd6, Spink6,
Plac9, Mreg, Lypd6, Mbp, Mall, Hrnr, Mab21l4, Eef2k, Arhgap10, Slc10a6, Hspa2, Galnt18, Prx, Hspa1b, Pmvk, Spink5, Rdh12, Dgat2, Lrrc1, Kcns1, Krtap22-2, Hacl2, Sesn1, Rab6b, Calhm5,
Cytl1, Osbpl1a, Otud1, Gstm1, Krtap13-21, Cnksr1, Best2, Zbtb16, Sdc4, Kctd15, Osbpl5, Pdzk1ip1, Cd109, Kif21a, Ano9, Sfrp4, Krtap20-23, Map3k20, Efna3, S1pr5, Art4, Fut1, Cspg4, Rab27a, Emx2,
Myl9, Tmem45b, Aldh1a7, Usp54, Hspb1, Tlcd3a, Cldn17, Crnn, Pdlim2, Fam204a, Bnipl, Adh6b, Krtap6-5, Cavin1, Igfbp2, Angptl7, Mylk, Ppp3ca, Plet1, Lyg1, Deptor, Fads2b, Gsn, Akap19, Ssx2ip,
Chst3, Dmkn, Duox1, Vwa2, Slc46a2, Tacstd2, F3, Csdc2, Tnnt2, Ggh, Wfdc12, Cgn, Calcb, Bbox1, Tmem238l, Gm14295, Slc6a8, Dusp8, Cyp4b1, Hspa1a, Vsig10l, Efna5, Kcnq2, Serpinb12
